Organism: Rattus norvegicus
Source: Enrichr library DrugMatrix
Set type: genes differentially expressed in rat or human cells and tissues after a compound
Resource: https://ntp.niehs.nih.gov/drugmatrix/

Up-regulated or higher (339):
Aadat, Abca2, Abcb10, Abhd17c, Acox1, Acsl4, Acta2, Acyp1, Adi1, Adora3, Auh, Aif1, Ak2, Akr1b1, Akr7a3, Aldh16a1, Amfr, Ankrd13c, Anxa1, Apcs, Arf4, Arf5, Arl8b, As3mt, Atp5f1a,
Atp5mc1, Atp5mf, Atp5pb, Atp6ap2, Atp6v0b, Atp6v1h, B4galt7, Bckdhb, Bex3, C5h1orf210, Ca2, Calb1, Calm3, Camk2n1, Canx, Capn7, Ccl6, Ccn2, Cd74, Cdc50a, Cdh1, Cdk1, Cebpd, Cela1, Ces1c,
Chchd3, Chchd4, Chd1l, Chmp6, Chpt1, Chrac1, Cib1, Clk3, Clta, Cltc, Cmbl, Cnot10, Comt, Cox19, Cox7a2l, Cox7b, Cp, Cpt1a, Cr1l, Crym, Cs, Ctsh, Cyp2e1, Cyp4a8, Dcn,
Ddit4l, Decr1, Defb1, Depp1, Dnaja2, Dohh, Dpm2, Dpys, Dstn, Dusp11, Dyrk2, Echdc1, Eif2b4, Eif3h, Eif5b-ps1, Eln, Enpep, Ephx2, Eps8l2, Ethe1, Fahd2a, Fam107b, Fam162a, Fbl, Fbp1,
Fbxw5, Fgf9, Fh, Fmc1, Fundc1, G6pc1, Gadd45a, Galnt11, Gc, Gclm, Gdi2, Gemin6, Ggh, Gk, Glod5, Gpc4, Gpm6a, Gpx3, Grpel1, Gsr, Gsta3, Gstp1, Guk1, Hadh, Hif1a,
Hmga2, Hmgb1, Hmgn1, Hmgn3, Hnrnpk, Hprt1, Hrg, Hsd17b10, Hspe1, Ibsp, Ifrd1, Immt, Inmt, Irak1, Itprid2, Ivns1abp, Kank1, Kdelr1, Kdelr2, Kifc1, Lamb1, Lamtor2, Ldhal1, Ldhb, Lgalsl,
Lmbrd1, LOC103690178, Lsm5, Luc7l2, Lyz2, Mapre1, Mdh2, Mfn2, Mgp, Mgst1, Mlycd, Mpst, Mrpl16, Mrpl18, Mrpl27, Mrps30, Mrps7, Mtarc2, Mxd4, Nat8f3, Ncbp1, Ndfip1, Ndufa3, Ndufa5, Ndufb5,
Ndufb7, Ndufs2, Ndufs6, Ndufv2, Nedd8, Nek7, Nfib, Nifk, Nlgn2, Nlrp6, Nme1, Nme2, Nptn, Nqo1, Nudt4, Odc1, Pabir1, Pbld1, Pck1, Pdcd6, Pdzk1ip1, Perp, Pgcka1, Pnrc1, Popdc2,
Ppcs, Ppp1cc, Ppp1r1a, Ppp1r36, Prcc, Prdx1, Prdx2, Prkar1a, Prodh1, Psma2, Psma4, Psma5, Psma6, Psmb4, Psmd12, Psmd6, Psph, Rab11fip3, Rab3ip, Rab5if, Ran, Rbis, Rbm25, Rbm3, Rbm39,
Rbm8a, Rbp1, Ren, RGD1564906, Rhcg, Rida, Rmdn1, Rnasek, Rnf128, Rpl13a, Rpl23, Rpl29, Rpl32, Rpl39, Rpl6, Rps10, Rps11, Rps17, Rps19, Rps20, Rps3a, Rps5, Rps7-ps20, Rps8, Rpsa,
RT1-Da, RT1-DMb, Rtl8a, Sccpdh, Scn4a, Sdf4, Sec11a, Sec23b, Selenof, Selenop, Sephs2, Setd3, Shmt2, Skic8, Slc16a1, Slc22a1, Slc22a12, Slc25a25, Slc25a3, Slc29a3, Slc3a2, Slc7a12, Smad5, Smim26, Snrpel1,
Sod1, Son, Sparc, Spns1, Spop, Spp1, Sptbn1, Srsf11, Ssna1, St3gal6, Stt3b, Sub1, Sult1a1, Sult1c2a, Tacr1, Taf13, Tagln, Tarbp2, Tbca, Tbce, Tfrc, Tgoln2, Thap4, Timm10, Timm8a1,
Tmed9, Tmem50a, Tmem51, Tmlhe, Tnfsf12, Tns1, Tollip, Tomm20, Tpt1, Tram1, Trpm7, Tsc22d1, Tsc22d3, Tsc22d4, Tspan12, Ttc13, Tuba1b, Txndc12, Txnip, Ube2b, Ubl3, Ugdh, Umod, Upb1, Uqcrc2,
Uqcrh, Vegfa, Washc3, Wbp1l, Wdr11, Wls, Xpc, Xpo1, Xylb, Yipf5, Ywhah, Zfc3h1, Zfp36l1, Zfp638

Down-regulated or lower (261):
Ldhd, Ube2f, Osgin1, Rmnd5a, Pyroxd2, Tmem147, Tes, Anpep, Adss2, Spcs3, Hectd1, Micos10, Ptpn13, Mogs, Rbbp7, Atp6v0e2, Pts, Copz1, Abhd14b, Prodh2, Aspa, Rpl35a, Pttg1ip, Kti12, Laptm4b,
Slc22a2, Nptxr, Txn1, Rrp7a, Tcp1, Slc17a5, Msrb1, Mrps16, Ndrg1, Ctdsp1, Cltrn, Nr1h4, Hspa8, Idi1, Chd3, Egln1, Alas2, Stmp1, S100a16, Ppp2r5c, Ndufaf7, Scnm1, Cdv3l1, Slc7a9, Pals1,
Atp6v1c1, Mrps5, Psmd2, Slc35b2, Timm17a, Bnip3l, Pgam1, Flna, Fmnl2, Plcg1, Ednrb, Nit1, Pitpnb, Serf2, Glul, Wdr18, Npc2, Rps15, Ndufs7, Psmb2, Lage3, Plcb1, Rhot1, Akap4, Slc22a18,
Ndufb8, Prr3, G3bp2, Gatm, Manba, Iah1, Trnt1, Sdhb, Cycs, Mcrip2, Gstt3, Snx3, Lrpap1, Slc4a4, Septin4, Atp5po, Lrpprc, Wdr83os, Spats2, Esd, Mrpl15, Ptpa, Atp1b1, Ddx6, Ddc,
Btbd2, Ip6k1, Eif4g2, Abtb1, Wdr13, Mat2b, Cox14, Eif3g, Slc19a1, Tmem50b, Mtmr6, Nr1h3, Sumo3, PTHR1, Dpp4, Ciao2b, Picalm, Fcf1, Shisa5, Hnrnpm, Elovl1, Cul3, Sptlc1, Ythdf3, Dusp2,
Shank3, Pcca, Lig1, Papss1, Pex13, Anapc11, Ndufb2, Gnb1, Prkra, Atp6v1a, Tmem183a, Dusp7, Krt7, Dram2, Ndufb10, Dync1li2, Ubqln1, Retsat, Mcee, Maf1, Serp1, Atp5f1c, Dst, Puf60, Rnf181,
Mrps23, Cstb, C18h18orf32, Aifm1, Ankrd46, Cops6, Pacc1, Gsta2, Wapl, Cxcl12, Aldh6a1, Entpd4, Tgm2, Uso1, Snw1, Psmg1, Abtb2, Sat2, Sypl1, Gclc, Glb1, Ptpn18, Cryz, Ptpro, Abhd14a,
Macrod1, Epcam, Acaa2, Taldo1, Mrps9, Ube2z, Btf3, Hacl1, Poll, Cxcl16, Vdac2, Sf3b2, Tubb4b, Tmem176a, Ndufb11, Atp1b3, Rpl10, Akr1a1, Cisd1, Fth1, Dio1, Phb2, Tubb5, Echs1, Rab6a,
Tst, Naa30, Cd63, Slc37a4, Hao2, Gipc1, Ltbp4, Pccb, Grn, Smim8, Tnks2, Sdcbp, Rab11fip5, Folr1, Clu, Mpp1, Atp5mc2, Mrfap1, Proc, Bri3, Tprg1l, Gmppa, Mpc1, Lyplal1, Acadm,
Lrp2, Pfdn1, Ube2q1, Itm2c, Phldb1, Coa5, Ninj1, Sert1, Cops2, Rab4b, Bdh2, Tpd52l2, Mgat3, Rnpep, Psme1, Slc25a10, Churc1, Slc3a1, Pah, Uap1l1, Prph, Sostdc1, Dcxr, Rbpms2, Crtap,
Nedd4, Acy1, Prelid1, Dus1l, Slc25a30, Sertad1, Pitrm1, Tceal9, Smagp, Hbs1l, Rnps1

Set: Zileuton-450 mg/kg in Corn Oil-Rat-Kidney-0.25d
